Finger Sp9 Striatopallidal Projection GSE83373 1
Mus musculus, Enrichr library RNAseq Automatic GEO Signatures Mouse

Study: GSE83373
Set type: genes differentially expressed between conditions of a GEO RNA-seq study

Up-regulated or higher (250):
1110032F04Rik, 2610008E11Rik, 2700099C18Rik, Abca8a, Ablim1, Adamts6, Adamts9, Adarb2, Adgrg6, Akap5, Alcam, Amd2, Angpt1, Anks4b, Hap1, Arhgef25, Arl4a, Arl4c, Astn2, B3gat2, BC017643, Bcl2l11, Btbd3, Cabp7, Calb1,
Cdh18, Cdh4, Chrna3, Chst15, Cited2, Clmp, Cmtm4, Cnih3, Cntnap2, Cntnap4, Cntnap5b, Col23a1, Col3a1, Col6a3, Cpne1, Cpne6, Cyp11a1, Dab1, Dcbld2, Dcn, Dcp2, Ddit4, Depp1, Hrh2, Disp2,
Dlgap2, Dlx5, Dock1, Drd1, Dtx4, Dusp10, Dync1i1, Efr3a, Eif4a-ps4, Epha7, Eps8l3, Etl4, Etv4, Fat3, Fat4, Fbn2, Fgf12, Fibin, Fmo1, Frmpd3, Fstl1, Gabra4, Galnt14, Garnl3, Gas2,
Gfra1, Gm10033, Gm10406, Gm17907, Gm18190, Gm20431, GM21958, Gm28455, Gm29216, Gm3636, Gm3650, Gm3883, Gm4631, Gm6206, Gng12, Gpd2, Gpr26, Grik4, Grin3a, Grk3, Grm2, Grm7, Gsg1l, H1f10, Hdac4,
Hdc, Hhip, Hk3, Hnmt, Hps1, Hs3st2, Hspa12a, Ide, Igsf11, Insyn2a, Itga6, Kcna5, Kcnj3, Kcnk13, Kctd1, Kctd15, Kif2a, Klhdc8a, Klhl29, Lgr4, Lhx8, Lingo2, Lmo1, Lrrc63, Lrrc75a,
Lrrk1, Man1a, Man1c1, Marchf11, Marveld2, Mast4, Mc4r, Mdga1, Mdga2, Mical2, Mindy2, Mmp16, Mpeg1, Mpped1, Myo16, Ncald, Nfe2l3, Nkain2, Nnat, Nos1, Npas1, Npy1r, Ntsr1, Nuak2, Nxph1,
Nxph4, Ociad2, Olfm1, Olfm3, Olfml2b, Opcml, Pag1, Pbx1, Pcp4, Pde11a, Pde3a, Pdyn, Peli1, Phf21b, Phlda1, Pik3r1, Pkdcc, Plcb4, Plxdc2, Plxna2, Plxna4, Plxnc1, Pnrc2, Pop4, Ppm1e,
Pptc7, Ppwd1, Prnp, Procr, Prr13, Prr5l, Ptpn4, Ptprb, Ptprg, Rab4b, Rasip1, Retreg1, Rfx7, RP23-145I16.3, Rpia, Rras2, Sacs, Scrn3, Serinc4, Sesn2, Sesn3, Sfxn1, Sh3d19, Sh3gl2, Shd,
Siah3, Sidt1, Slc10a4, Slc35d3, Slc36a1, Slc36a4, Slc44a5, Slc4a10, Sorcs3, Sorl1, Spon1, Sstr2, St3gal1, Suclg2, Sulf1, Syt13, Tafa5, Tbc1d4, Tcerg1l, Tcp11l1, Tecta, Tenm1, Thbd, Tmcc3, Tmem158,
Tmem178, Tmem72, Tmppe, Tmtc1, Tshz2, Tshz3, Ttc12, Ttc7, Ttll7, Ttn, Ttr, Vstm2a, Vta1, Wfs1, Ypel1, Zdbf2, Zfp217, Zfp442, Zfp536, Zfp583, Zfp719, Zfp811, Zfp966, Zik1, Zmiz1

Down-regulated or lower (250):
Inf2 Foxg1 Zfp628 Per1 Adora2a Nrgn Ppp1r15a Dmpk Acvr1 Rrp9 Serpina9 Xpr1 Rimkla Necab1 Mylip Auts2 Mical3 Prkd1 Scaf8 Bnip1 Cntn4 B3galt5 Tomm40l Ddx49 Akap12
Gm7645 Foxp1 Apol7e Noc2l Hpca Sf3b3 Ikzf1 Dnah5 Syn2 Foxp2 Lcorl Cacna1i Gm14288 Col6a1 Vsig2 A730018C14Rik Foxo6 Fbxo33 Foxo1 Ier5 Sergef Ramp3 Gprin3 Jak2 Zswim6
Elovl7 Creld2 Lrrc4c Specc1l Isl1 Grik1 Tgfa Gng7 Tmtc4 Elmo1 Lrrn1 Slitrk4 Efna5 P2ry1 Duxbl1 Rerg Fbl Galnt17 Snx31 Nop53 Dusp18 Cadm3 Sp9 Nucb2 Thsd7a
Tbl1xr1 Igf2bp3 Hs3st5 Cachd1 Rpl10a Fig4 Dner Ppp1r10 Adcy1 Xkr6 BC025920 Gnao1 Cdhr18 Kcnj14 Thsd7b Arrdc3 Utrn Gm7353 Gabrg3 Smad3 Prmt7 Grik2 Gata3 Rara Tubgcp2
RP23-417L14.6 Lratd2 Ppp2r2b Nrxn3 Hspa5 Ptpro Heg1 Eno1 Dis3l2 2510009E07Rik Sh3bp4 Ano3 Hc Slc24a2 Tm7sf2 Dcbld1 Ankk1 Neto2 Nectin1 Jade2 Fam78b Ephb1 Vps39 Lin7a Gm9531
Large1 Trim67 Atp10d Snd1 Gucy1a1 Nefl Egr1 Ppp1r16b Pde2a Cd247 Anp32b Ddx27 Nefm Egfem1 Cdh8 Plcl2 Spata6l Nans Galnt7 Vcan Scmh1 Ppm1j Mapk10 Scube1 Penk
Fndc3b Rasl10b Nt5e Ogdhl Grik3 Ddi2 Pou3f1 Adi1 Dscaml1 Ctnnd2 Hmgcr Fbxo22 Rplp2 Cntn6 Pde1c Snx18 Cpne8 Sike1 Pcsk2 Ccdc158 Cldn1 Lrrtm2 1700001K19Rik Prmt8 Trim25
Nim1k Upb1 Ntrk2 Lmo3 Plcl1 Rpl3 Frem2 Fam163b Hyou1 Prdm5 Egr2 Ctdsp2 Rnd3 Tmem132b Iqcj Tyro3 Oprd1 Syt6 Gm5464 Mthfd2 Nxn Kcnab1 Myc Sox9 Tenm2
Slc7a1 Cad Pde4d Ppa2 Wwc1 Sgcz Gpr88 Txndc16 Slc25a17 Ccdc116 Hbs1l Mrps30 Deptor S100pbp Bach2 Ngef Foxo3 Fnip2 4833420G17Rik Trim14 Skap2 Kctd8 Wscd1 Gm43580 Ccl28
Arl15 Nnt Atp2c1 Mcc Gpr6 Ptprm Pard3 Fam163a Unc80 Stard3 Islr2 Papolb Gm4332 Fastkd1 Cntnap3 Haus2 Gart Plxnb1 Hsp90b1 Rrp12 Cntn5 Slc6a15 Tll1 RP24-364D22.5 Flrt3
